# BRD-K85527716

Organism: Homo sapiens
Source: Harmonizome dataset LINCS L1000 CMAP Chemical Perturbation Consensus Signatures
Set type: small molecule perturbation
Association: gene-small molecule associations by differential expression of gene following small molecule perturbation
Measurement: gene expression by L1000 assay

Increased expression (193):
DCHS1, PPP2CA, COX7C, ZBTB1, SCN7A, FKTN, RAPGEF5, UBE2D2, TXNDC15, FAM13B, MINDY3, USP6NL, CYP19A1, ZFR, ACKR2, UQCRQ, PLS3, HSD3B2, HNRNPK, UNC93A, CRHBP, EXOSC1, ABHD17B, NDUFAF7, CDYL,
PPM1A, LDB2, SLC17A1, MYH15, TEX15, VPS13A, MRPL33, PFDN1, HDGFL3, SCAI, SSR1, PALMD, ME2, NPR3, CDKN2A, KLHL4, SUV39H2, AKAP5, PUM2, ACADM, ZC3H15, CHML, CLIC5, INTS13, SEC61B,
EEF1B2, ELP1, EML1, LARS1, SCN11A, PRIM2, RPP40, RAPGEF4, GPR22, MSH3, FGL2, GIPC2, MACIR, CHRM3, CSRNP3, KIF5B, DDX46, IL36G, FANCL, FAS, SNTB1, AGPAT5, TOX, CEP83, ERCC4,
FGF22, BBS7, MBTD1, ACE2, NOX3, XRCC4, SLC26A2, ZZZ3, SDHD, SH3TC2, DNAAF2, ADAMTSL3, SLC25A46, ZNF271P, SGPP1, TMEM230, NR5A2, MEX3C, PPP2R2B, ATP11A, OGG1, ARMC1, IL18, QPCTL, RNASEH1,
ACYP1, ATXN7, TUBGCP4, LRRC2, GSTA3, PLXNC1, ZBTB35, NDUFB6, PTCD2, OAS3, PAWR, ACLY, DLD, RWDD3, WDR76, TNFRSF17, TSPAN6, MRPL13, SNX24, ATP5F1C, TLR7, TXNL1, ARHGAP15, PPWD1, E2F8,
PSMD7, MRPL34, PCLAF, NDUFAF4, IARS1, DET1, ALDH1B1, NSUN6, NAALADL1, OTC, TFB2M, SGMS1, UBE2K, HCRTR1, MSH4, THUMPD2, PLA2G2F, FETUB, GNG12, STARD13, IARS2, NPM1, GLRX3, DCTN4, ADH6,
SKIC3, MRPL42, NPY2R, HSPA12A, TUSC3, BNC2, TIGAR, APC, SIAH1, FER, OR2B2, MTERF3, CALCA, RB1CC1, DSC1, CDKL1, MRPS30, SMAD4, NAT2, AADAC, TRA2A, COPS5, CLIC4, NCK1, NOL11,
UQCRFS1, C9orf40, MRPL22, SMIM8, AASS, SKA1, UBE2J1, RAP2C, PGGT1B, GATA6, TSHZ2, OR6A2, ACP1, NDUFB3, COMMD10, DHFR, ABCB1, SAP30L

Decreased expression (193):
FKBP4, IFT122, RALY, TCL6, PSMD13, CEP131, AP1G2, KLHL25, HIP1R, FGD1, KIF22, CLSTN1, PRKCSH, ZHX3, POR, NUDC, TCIRG1, POLD2, ICA1, RPA2, TBC1D13, VPS9D1, MMP15, VPS4A, ZDHHC4,
TNFSF13, IQCE, STUM, ULBP1, SDC4, PYGB, CYB5R3, ACP2, TIMP1, TBCD, SNTA1, SNF8, SPINT2, PCGF2, INTS1, TCF25, EDC4, TNK2, G6PD, WDR13, CX3CL1, MAN2B1, QSOX1, MYBL2, SART1,
TNFRSF1B, USP11, NIT1, ARHGEF10L, NADK, ETFB, TRAPPC6A, FLOT2, DEAF1, POU6F1, SF3B2, ARPC4, APMAP, TRAPPC9, CENPT, CLTA, TSR2, AP2A2, SEMA4F, OLIG2, SIPA1, HTT, FURIN, NUDCD3, ADCY2,
RAB13, HGSNAT, RECQL5, GORASP1, YIPF2, SMARCD2, PPP1R7, PLP2, ATP6V1F, TUBGCP2, CCS, DTNB, SLC26A10P, AQP1, MNMIP1, SGK2, PCSK1N, PHF8, APP, DNM1, DEXI, SLC35A2, ARFGAP2, TBL3, WSB1,
UROD, INPP5J, BCL7A, RNF40, CACFD1, CIB1, TSPAN9, ANXA11, GPRC5B, DGKD, NUCB1, CFD, MEGF6, NBAS, RRBP1, AP5Z1, NDUFB11, DCTN1, KAT5, CSK, RUBCN, NUP88, GPR137, NFIX, IL23A,
AP1B1, GMIP, AEBP1, TIMP4, OR7A17, PPP1CA, ZBTB48, TMEM8B, UBXN1, ZNF862, IL4R, GPKOW, NF2, TIMP2, GNL1, SLC22A17, TAF15, B4GALT5, ASCC2, PLXNB1, MIR124-1HG, ARF5, ZNF821, CHMP1A, VAX2,
HIPK2, LRP1, COASY, RPL34, BCORL1, CKMT2, TCEA2, CHD8, SLC37A1, PFKFB3, TCL1B, NAXD, ZNF282, PCDHGA9, PSMB4, CHERP, ZMIZ2, SERPINB6, ARHGAP4, CXCL2, PTGIR, TRIM28, PODXL2, XPO6, APBA2,
ENTPD6, AREG, ATOSB, NENF, SIDT2, CDR1, LRP3, KLHDC4, GSDMB, GBP2, WBP1L, PELP1, LMAN2L, EHD1, TOM1, DGS2, RABGGTA, AUP1
